Set: Citalopram (hydrobromide)_SNU-1
Species: Homo sapiens
Database: Harmonizome dataset Tahoe Therapeutics Tahoe 100M Perturbation Atlas
Description: Citalopram (hydrobromide) perturbation in SNU-1 cell line (Tahoe Therapeutics)
Set type: drug perturbation
Association: gene-drug perturbation associations by differential expression of gene following drug perturbation
Measurement: gene expression by RNA-seq

Increased expression (100):
- EEF2 (eukaryotic translation elongation factor 2)
- GOLGA4 (golgin A4)
- RPL3 (ribosomal protein L3)
- RACK1 (receptor for activated C kinase 1)
- HSP90B1 (heat shock protein 90 beta family member 1)
- CRIM1 (cysteine rich transmembrane BMP regulator 1)
- RBPJ (recombination signal binding protein for immunoglobulin kappa J region)
- ERO1A (endoplasmic reticulum oxidoreductase 1 alpha)
- EEF1A1 (eukaryotic translation elongation factor 1 alpha 1)
- ZNF292 (zinc finger protein 292)
- HSPA5 (heat shock protein family A (Hsp70) member 5)
- NUP58 (nucleoporin 58)
- HSPA8 (heat shock protein family A (Hsp70) member 8)
- EVI5 (ecotropic viral integration site 5)
- PDGFC (platelet derived growth factor C)
- KMT2E (lysine methyltransferase 2E (inactive))
- HDAC9 (histone deacetylase 9)
- NFAT5 (nuclear factor of activated T cells 5)
- TJP1 (tight junction protein 1)
- TTC3 (tetratricopeptide repeat domain 3)
- SRRM2 (serine/arginine repetitive matrix 2)
- COPA (coat protein complex I subunit alpha)
- CNOT6L (CCR4-NOT transcription complex subunit 6 like)
- HNRNPA2B1 (heterogeneous nuclear ribonucleoprotein A2/B1)
- UBA6 (ubiquitin like modifier activating enzyme 6)
- PABPC1 (poly(A) binding protein cytoplasmic 1)
- GNPDA1 (glucosamine-6-phosphate deaminase 1)
- CCNL1 (cyclin L1)
- NBAS (NBAS subunit of NRZ tethering complex)
- TFG (trafficking from ER to golgi regulator)
- UBR5 (ubiquitin protein ligase E3 component n-recognin 5)
- DYRK1A (dual specificity tyrosine phosphorylation regulated kinase 1A)
- PPP1R15A (protein phosphatase 1 regulatory subunit 15A)
- AKAP9 (A-kinase anchoring protein 9)
- EPS8 (EGFR pathway substrate 8, signaling adaptor)
- WAC (WW domain containing adaptor with coiled-coil)
- PRRC2C (proline rich coiled-coil 2C)
- ZFC3H1 (zinc finger C3H1-type containing)
- ARID1A (AT-rich interaction domain 1A)
- COG6 (component of oligomeric golgi complex 6)
- QKI (QKI, KH domain containing RNA binding)
- SAMD4A (sterile alpha motif domain containing 4A)
- ANKRD11 (ankyrin repeat domain 11)
- SLTM (SAFB like transcription modulator)
- PMM2 (phosphomannomutase 2)
- SYNCRIP (synaptotagmin binding cytoplasmic RNA interacting protein)
- KTN1 (kinectin 1)
- SF3B1 (splicing factor 3b subunit 1)
- KDM3A (lysine demethylase 3A)
- ZCCHC7 (zinc finger CCHC-type containing 7)
- ELOVL5 (ELOVL fatty acid elongase 5)
- SEC24D (SEC24 homolog D, COPII component)
- KDM6A (lysine demethylase 6A)
- JMJD1C (jumonji domain containing 1C)
- ZNF644 (zinc finger protein 644)
- NAMPT (nicotinamide phosphoribosyltransferase)
- NCKAP1 (NCK associated protein 1)
- VMP1 (vacuole membrane protein 1)
- P4HB (prolyl 4-hydroxylase subunit beta)
- CALR (calreticulin)
- RAB6A (RAB6A, member RAS oncogene family)
- WDR43 (WD repeat domain 43)
- PLXNA1 (plexin A1)
- KMT2C (lysine methyltransferase 2C)
- GLS2 (glutaminase 2)
- IBTK (inhibitor of Bruton tyrosine kinase)
- DNAJC3 (DnaJ heat shock protein family (Hsp40) member C3)
- CASC3 (CASC3 exon junction complex subunit)
- YBX1 (Y-box binding protein 1)
- PPP2R2A (protein phosphatase 2 regulatory subunit Balpha)
- TSC22D2 (TSC22 domain family member 2)
- ECT2 (epithelial cell transforming 2)
- SSBP2 (single stranded DNA binding protein 2)
- HELZ (helicase with zinc finger)
- MED13L (mediator complex subunit 13L)
- GARS1 (glycyl-tRNA synthetase 1)
- NCEH1 (neutral cholesterol ester hydrolase 1)
- ITGB1 (integrin subunit beta 1)
- SEC24A (SEC24 homolog A, COPII component)
- HNRNPC (heterogeneous nuclear ribonucleoprotein C)
- ARID4B (AT-rich interaction domain 4B)
- HNRNPA1 (heterogeneous nuclear ribonucleoprotein A1)
- SMC3 (structural maintenance of chromosomes 3)
- GFPT1 (glutamine--fructose-6-phosphate transaminase 1)
- EXT1 (exostosin glycosyltransferase 1)
- RBM33 (RNA binding motif protein 33)
- UBE2D3 (ubiquitin conjugating enzyme E2 D3)
- PTBP2 (polypyrimidine tract binding protein 2)
- OGT (O-linked N-acetylglucosamine (GlcNAc) transferase)
- ADAM10 (ADAM metallopeptidase domain 10)
- HSP90AB1 (heat shock protein 90 alpha family class B member 1)
- TMF1 (TATA element modulatory factor 1)
- RSRC2 (arginine and serine rich coiled-coil 2)
- SEC31A (SEC31 homolog A, COPII component)
- RYBP (RING1 and YY1 binding protein)
- AUH (AU RNA binding methylglutaconyl-CoA hydratase)
- RBM8A (RNA binding motif protein 8A)
- USP15 (ubiquitin specific peptidase 15)
- KDM4C (lysine demethylase 4C)
- SRP54 (signal recognition particle 54)

Decreased expression (100):
GAPDH PTMA AHNAK SCD TPT1 CCND1 BMP10 RPS6 ACTG1 ARL4C PDE4D RPLP1 PKM MKI67 RPL7A IMMP2L RPS23 RPLP2 S100A6 RPL19 TMSB4X RPS21 RPL35A RPL31 RPL34
CALM2 RPS19 TM4SF1 RPL32 RPS24 S100A4 TXNRD1 EIF1 RPS11 RPS13 GLI3 RPS8 MYL12B RPS27A NUCKS1 RPS16 RPL38 ALDH3A2 IFI16 ZMYND8 ZBTB20 RPL26 MINDY2 CCNI ARL6IP1
RPS29 GLI2 RPL28 RPLP0 S100A10 HSPB1 TPM4 RPL27A RPS15 S100A9 RPL11 PFN1 NBEA TUBB4B HJURP TOP2A RPL12 SMNDC1 B3GALT1 RBMS3 RPS25 GCLM ENO1 KHDRBS1 DIAPH2
AGAP1 SPRY1 NAV2 KPNB1 RPL37A SMC4 RFC3 IRF2BP2 SOX6 TPX2 SERPINB1 PRDX2 SPRY4 NPAS2 NFE2L2 TUBA1B MAP4 RPL10A PRELID2 GPATCH8 GCNT1 RPL36A BICD1 FER RPL9
